Set: Tofacitinib (citrate)_CFPAC-1
Species: Homo sapiens
Database: Harmonizome dataset Tahoe Therapeutics Tahoe 100M Perturbation Atlas
Description: Tofacitinib (citrate) perturbation in CFPAC-1 cell line (Tahoe Therapeutics)
Set type: drug perturbation
Association: gene-drug perturbation associations by differential expression of gene following drug perturbation
Measurement: gene expression by RNA-seq

Increased expression (100):
LAMB3 SAMD4A FTH1 VEGFA APOL1 DTNA B2M APLP2 AKAP12 TGM2 MYH9 IGF2BP2 ITGA2 BACE2 SERPINB1 ESYT2 CAMK1D MCL1 OPTN PLEC DOCK5 SEPTIN9 FHIP1A NDRG1 PPARD
LAMC2 NFKBIA MYL6 SMAD3 RNASET2 TPM3 IGFBP3 PITPNC1 GBE1 RAPGEF2 P4HB BNIP3 GRB10 IFI27 HIVEP2 FOS PPP1R15A TANC2 MBOAT2 MAST4 ADAM28 ATXN1 THSD4 TMF1 SRRM2
AXL ZMIZ1 HLA-A CCNL1 TNIP1 UBA6 SERPINA1 TMC5 BCAR3 SMURF1 BARX2 CDCP1 ATP2B4 STAT3 MYO5B KANSL1 NCOR2 ANXA11 JUN BNIP3L ITPKC MAP4K4 TMEM51 CASC3 DUOX2
RAB11FIP1 SLCO4A1 SREBF2 MSN SGMS2 NR3C1 HSP90AB1 TMCC3 APP RAB8B EGR1 ARRDC3 FAM117B JMJD1C MT1G ST3GAL1 PATJ EIF2AK2 MXD1 KIAA1217 DUSP5 C3 SPSB1 PRKRIP1 RASA3

Decreased expression (100):
- TMSB10 (thymosin beta 10)
- HSPA5 (heat shock protein family A (Hsp70) member 5)
- GAPDH (glyceraldehyde-3-phosphate dehydrogenase)
- PTMA (prothymosin alpha)
- ERO1A (endoplasmic reticulum oxidoreductase 1 alpha)
- ASPH (aspartate beta-hydroxylase)
- MMP7 (matrix metallopeptidase 7)
- MT1X (metallothionein 1X)
- ANXA2 (annexin A2)
- HSP90B1 (heat shock protein 90 beta family member 1)
- ACTG1 (actin gamma 1)
- SLC12A2 (solute carrier family 12 member 2)
- RPLP1 (ribosomal protein lateral stalk subunit P1)
- F3 (coagulation factor III, tissue factor)
- GNAS (GNAS complex locus)
- ARHGAP26 (Rho GTPase activating protein 26)
- FTL (ferritin light chain)
- RPL19 (ribosomal protein L19)
- EIF1 (eukaryotic translation initiation factor 1)
- SCD (stearoyl-CoA desaturase)
- UBC (ubiquitin C)
- KLF6 (KLF transcription factor 6)
- RBM39 (RNA binding motif protein 39)
- SLC38A1 (solute carrier family 38 member 1)
- S100A6 (S100 calcium binding protein A6)
- ARL6IP1 (ARL6 interacting reticulophagy regulator 1)
- LOC112694756 (uncharaterized LOC112694756)
- VIM (vimentin)
- HIF1A (hypoxia inducible factor 1 subunit alpha)
- TMEM123 (transmembrane protein 123)
- VCL (vinculin)
- MYOF (myoferlin)
- ALCAM (activated leukocyte cell adhesion molecule)
- BICC1 (BicC family RNA binding protein 1)
- EREG (epiregulin)
- IER3 (immediate early response 3)
- SEMA4B (semaphorin 4B)
- CXCL8 (C-X-C motif chemokine ligand 8)
- LDHA (lactate dehydrogenase A)
- HLA-B (major histocompatibility complex, class I, B)
- RPLP0 (ribosomal protein lateral stalk subunit P0)
- PLAU (plasminogen activator, urokinase)
- PGK1 (phosphoglycerate kinase 1)
- TM4SF1 (transmembrane 4 L six family member 1)
- RPL23 (ribosomal protein L23)
- TOP2A (DNA topoisomerase II alpha)
- PDLIM5 (PDZ and LIM domain 5)
- YWHAZ (tyrosine 3-monooxygenase/tryptophan 5-monooxygenase activation protein zeta)
- CANX (calnexin)
- MCTP1 (multiple C2 and transmembrane domain containing 1)
- PRKCA (protein kinase C alpha)
- COXFA4L3 (cytochrome c oxidase associated subunit FA4L3)
- PDIA3 (protein disulfide isomerase family A member 3)
- SPTBN1 (spectrin beta, non-erythrocytic 1)
- AP3B1 (adaptor related protein complex 3 subunit beta 1)
- SYNRG (synergin gamma)
- MYO10 (myosin X)
- NHS (NHS actin remodeling regulator)
- TXNRD1 (thioredoxin reductase 1)
- TSC22D2 (TSC22 domain family member 2)
- ACTN4 (actinin alpha 4)
- DLG1 (discs large MAGUK scaffold protein 1)
- PKM (pyruvate kinase M1/2)
- RPL34 (ribosomal protein L34)
- EPS8 (EGFR pathway substrate 8, signaling adaptor)
- VDAC1 (voltage dependent anion channel 1)
- PTTG1IP (PTTG1 interacting protein)
- TMEM263 (transmembrane protein 263)
- KDM3A (lysine demethylase 3A)
- MORF4L2 (mortality factor 4 like 2)
- ARF1 (ARF GTPase 1)
- RPL35A (ribosomal protein L35a)
- SLC5A3 (solute carrier family 5 member 3)
- WSB1 (WD repeat and SOCS box containing 1)
- MYO1E (myosin IE)
- RPL4 (ribosomal protein L4)
- SPAG9 (sperm associated antigen 9)
- KRT8 (keratin 8)
- ISG15 (ISG15 ubiquitin like modifier)
- RPS24 (ribosomal protein S24)
- RAB1A (RAB1A, member RAS oncogene family)
- HNRNPA2B1 (heterogeneous nuclear ribonucleoprotein A2/B1)
- H1-0 (H1.0 linker histone)
- HKDC1 (hexokinase domain containing 1)
- GFPT1 (glutamine--fructose-6-phosphate transaminase 1)
- MKI67 (marker of proliferation Ki-67)
- TPT1 (tumor protein, translationally-controlled 1)
- ALDH1A3 (aldehyde dehydrogenase 1 family member A3)
- RTN4 (reticulon 4)
- RTN3 (reticulon 3)
- CDK6 (cyclin dependent kinase 6)
- SLC25A36 (solute carrier family 25 member 36)
- ITPRID2 (ITPR interacting domain containing 2)
- RPS23 (ribosomal protein S23)
- ATP1B1 (ATPase Na+/K+ transporting subunit beta 1)
- MKLN1 (muskelin 1)
- INTS6 (integrator complex subunit 6)
- ZNF207 (zinc finger protein 207)
- AGR2 (anterior gradient 2, protein disulphide isomerase family member)
- UGDH (UDP-glucose 6-dehydrogenase)
